Organism: Homo sapiens
Source: ChEA3 benchmark signatures
Content: genes that go up after a single transcription factor is knocked out, knocked down or overexpressed (GEO study)

Genes (309):
STARD4, PSAT1, FAU, STK26, EIF4A3, HMGCS1, GNE, FADS1, SEM1, RGS2, PDCD10, ATP6V1E1, RSRC2, CHIC2, RTN3, TFRC, H2BC12, CFAP20, DCAF6, CALM1, TOB1, INSIG1, NDUFAB1, CCT8, MTHFD2,
TMSB15A, ELF1, CFL1, NOSIP, DCP1A, BTG1, OCIAD2, UBE2S, H4C3, PTTG1, ARL8B, TNPO1, JUN, PRR11, PSMB6, SOX4, PSMD14, PLP2, CENPW, EPC1, MAP1LC3B, ILF2, EEF1G, UBE2T, FDPS,
NCAPG, RAB6C, RUMY4, PPP1R12A, SDE2, ATP6V1G1, POLB, CORO1A, CRLF3, HNRNPA1, SDCBP, H2AZ1, RPS9, PMAIP1, CASP3, CLEC2B, KLF6, MOB4, RNF111, CBX4, PPM1D, SHISA2, TXNDC12, MT1X, ULBP2,
BIK, JUND, MELK, TMEM41B, PBK, TMSB10, OSBPL8, SGO2, ARHGAP19, TKT, DBI, ID2, OAT, NAP1L1, SINHCAF, RPS4Y1, NUCKS1, GCH1, PSMA1, DYNLL1, CHMP5, RPL32, NUSAP1, MLLT11, IMPA1,
YPEL5, VIM, TXNIP, GADD45B, ADIPOR2, ITK, CKS2, PHGDH, BIRC5, FEN1, VDAC2, CD69, EIF3H, EIF2S2, RAP1B, MPC2, CKS1B, NDUFB11, RNF10, GSKIP, TBCA, PPP1CC, IER2, HEXB, MIR4435-2HG,
WDR47, MT1F, MOB1B, GNB1, JPT1, RALY, FAM53C, ACTB, MT2A, UBALD2, SERTAD1, GPN3, H3-3B, SNHG1, RPLP0, SEC11A, BUD31, GADD45A, SCD, RAB11FIP1, FDFT1, DCK, TOP2A, NPIPB5, ELOC,
RPL24, CAP1, TUBA1C, BRD2, SQLE, MT-CO1, EIF3D, HERPUD1, SERTAD2, MAPRE1, CIAO2B, FUS, CDKN1B, PANK3, NFKBIA, MT-ND2, PPTC7, SAC3D1, GARS1, PSMG2, PSMD11, SETD1B, PCNA, CCT2, PRDX1,
RRAGC, RPL36AL, TARS1, TERF2IP, TSG101, IFT20, SLC3A2, NDRG1, CCNG2, PTPRO, CALM2, TDP2, CDC20, HMGCR, KPNB1, RPL39, LBH, SLC7A5, ATF4, ARL6IP5, GLO1, EZR, MSMO1, RACGAP1, HMGB2,
RAB2B, MMADHC, WAC, PSMD10, AURKA, CMC2, EIF4A2, UBB, MYL6, MAP2K1, MARS1, RSRP1, MT1G, PUM1, SERINC1, PTBP1, VGLL4, TMEM167B, LAMTOR5, NEK7, TNFAIP3, MGME1, MT-ATP6, OIP5, GMNN,
PRKCI, TENT4B, SFPQ, VBP1, CCT4, CLIC1, TMEM50A, GTF2B, NDUFA12, ATOSA, EAF1, MT1E, RNASEK, TMBIM6, RPS3, MKNK2, UBC, H1-10, ATP5F1B, LSM1, SRP9, FBXO33, RYBP, TUBA1A, DUSP6,
GNAI2, REEP5, PNPLA8, IDI1, NIPSNAP2, ENO1, CBFB, PDRG1, TOP1, DNAJA1, ARL6IP1, UBE2C, MT-CO2, TAX1BP1, UHMK1, SARAF, UBE2A, EIF3E, KLHL15, ARF4, MTPN, SGK1, ATP6V0B, ACAT2, SEC24B,
EEF2, SLC38A2, KIF5B, ZFAS1, EIF1, DHCR24, MT1HL1, HIF1A, SLC71A1, IRS2, SLC25A5, GRB2, CDCA8, CHD4, TUBB4B, DPM1, ZNF721, CLK1, USP1, EGR1, TUBA1B, BIRC2, IGBP1, RAD21, MRPL49,
GABARAPL2, EPB41L4A-AS1, SMNDC1, CDK1, MT-ND4, TDG, MT1H, MRFAP1, DDIT4

Experiment: NFKB1 INACTIVATION HUMAN GSE20667 CREEDSID GENE 2575 UP
